Gene set: CD47
Species: Homo sapiens
Database: Harmonizome dataset CM4AI KOLF21J CRISPRi Gene Perturbation Atlas
Description: CD47 molecule. This gene encodes a membrane protein, which is involved in the increase in intracellular calcium concentration that occurs upon cell adhesion to extracellular matrix. The encoded protein is also a receptor for the C-terminal cell binding domain of thrombospondin, and it may play a role in membrane transport and signal transduction. This gene has broad tissue distribution, and is reduced in expression on Rh erythrocytes. Alternatively spliced transcript variants have been found for this gene. [provided by RefSeq, Jul 2010] (NCBI Entrez Gene Database, 961)
Set type: gene perturbation
Association: gene-gene perturbation associations by differential expression of gene A following perturbation of gene B
Measurement: gene expression by RNA-seq

Increased expression (219):
RAET1E, NDST4, PON1, PRODH2, LRRC14B, DUSP10, CCL5, CD300A, DMRTC1B, ADH1C, MAGEA2, NXPH4, ARHGDIB, WEE2, TPBGL, PDE6A, NPAP1, ROBO4, DUXB, KNG1, TMEM176A, RFPL2, OTUD6A, TRPV5, C2orf78,
AIPL1, MPP4, HIC1, SLC22A7, IL18R1, OR56A5, CYP4A22, OR6J1, HMX3, RPEL1, RAB20, ACTL7B, LGI1, GMNC, RIMBP3B, SPINK14, NAA11, JCHAIN, CLEC14A, SGCA, LOC107986837, ANKRD40CL, SMIM38, H3-5, LTB4R2,
HTRA4, CEACAM7, ABCC12, MIOX, CFC1, MINAR1, TAFA3, OR56B2, ANKRD42-DT, C17orf113, GREP1, SMIM43, OR52P1, LHFPL7, MPIG6B, VXN, GPR37L1, GATA1, MS4A5, CLDN1, TUBA3D, LTBP2, PTPRQ, TSSC4, RHOXF2,
GDA, LIPK, ATP13A4, ITK, CD48, ZNF350, TACR2, S100B, ARMS2, KLRF1, TFEC, CACNA1S, CYP3A4, MSX1, ISM2, CDHR5, PTGDR, PPP1R14C, P2RX1, MC5R, STMND1, SUN3, PRRX1, ADGRF1, PDZRN4,
ITGAD, GTF2A1L, PXT1, HHIPL2, ZFP92, P2RY13, SPRN, TBC1D10C, GOLGA6C, LAIR1, DYDC1, SPATA4, PAGE4, MAB21L1, KCNK4, ENTPD8, CCDC152, PRF1, PCDHGA4, IL1B, PLEKHS1, HLA-DOB, SPEF1, PCDHGA12, VPREB3,
ISLR2, AMPD1, ABRA, MEIG1, PLA2G5, OR52N1, SPDEF, EIF4E1B, GPR78, PODN, PRSS21, PHACTR3, RAD51AP2, NLRP5, TH, SULT1C4, AMN, SPHKAP, TEX38, C4orf36, SERPINB3, ALOX12B, LPO, AOC1, MARCHF10,
TMC3, EPHB1, PLEKHA3, TOX3, CA11, CSRNP2, PCNX4, HELZ2, HJURP, UGP2, NOC2L, TRIQK, PCDH12, EFNB2, NUDT15, YEATS2, DNTTIP1, PCYT2, FARSA, ATP1B3, STX3, MRPL19, NAPG, TANGO6, ANXA2,
MSR1, ADAM11, MYL3, GRIN3A, FBXL19, ECT2L, MYT1L, CEP63, OXSM, XK, CYP2C18, STAB2, INHBE, GNRH1, ZFAND6, SLC13A4, ZNF530, GNMT, SRRT, ZNF638, ASIP, ZNHIT3, GIPC1, WIPF3, PIK3C2B,
TNNT2, MTAP, ODAD3, PPCDC, FARP1, GLO1, HIF3A, CHRNA4, PPOX, ERAL1, DUS2, SPC24, CCDC120, PLD3, CAVIN4, TDRD7, CCNT1, TPO, SH3BP2

Decreased expression (106):
RABL2B, SULT1A3, ZSCAN22, CBY3, CXCR4, HYAL1, HSD17B3, TRIM17, SYNPO, CYBRD1, USP21, ZNF823, ZNF449, PVALB, PGGHG, PUS10, CCNH, LHX1, OC90, EYA4, IQCJ, EMCN, SLC16A8, TMPRSS4, SPDYE17,
TNFRSF18, OAS3, DDX47, GJA4, BTC, HES3, RRAD, MTTP, CACNA1F, MEIOB, C17orf107, P2RX2, HCLS1, DGCR6, CBFA2T3, CFP, MYF6, NKAPD1, NRG2, RGPD6, VSTM4, BCAP29, RUFY3, GATD1, CDC42BPG,
FSIP1, ITGB5, S100A16, TTN, GAS7, PSMF1, OTUD4, LAMA4, RND1, SLCO5A1, APTX, ALDH2, TRHDE, ZNF514, IFNAR2, HBQ1, WDR18, EPRS1, FOXO1, LPL, TUBB4A, ZNF469, KIAA2012, ATP8B4, PDCD6,
TLL2, RAB34, LRBA, RIN3, ROCK1, SEC22A, CACNA1C, CFAP410, FBLN5, YME1L1, COA6, ABCA3, ZC4H2, TMEM47, RNF103, ACSS1, MYO3B, ZNF365, BUD23, ZNF200, NGDN, GYPC, ARL2BP, NSMCE3, CAV1,
ANO8, TMUB2, STARD7, SFXN4, VPS39, SOX2
